TARBP2
Homo sapiens, CM4AI KOLF21J CRISPRi Gene Perturbation Atlas, Harmonizome

Up-regulated genes (241):
SCGB1A1, IZUMO1, GPRC5D, EXTL2, OLAH, WNT9B, KCTD4, ELOA2, MIOX, ATXN2L, KISS1, C3AR1, DUSP4, C6, MISP, ZNF703, SPI1, ESPNL, DCAF12L2, MYOC, RNF183, TTC36, CCNDBP1, TRIM31, AMH,
FAM114A1, AVPR1B, SOWAHA, RMI1, SGCD, OPRK1, HEPH, TRPM5, OSGIN1, KCNG2, ANGPTL5, ST18, PLIN1, ENGASE, RUNX3, FNDC1, LRRN4, GAGE10, KCTD13, EXOC1L, PVRIG, JAM3, KLF14, AQP3, TRIM15,
TSKS, ADGRG1, HIPK4, NRSN2, SIAH1, ZNF711, CT55, PABIR2, ACLY, CXCL13, HCRT, ANKRD30A, AKR1D1, SLC25A31, CTSZ, PPP1R27, ANXA2R, ADRB3, MYH13, IL26, LMNTD1, NR3C2, STRADA, VWA7, EBF4,
NDST4, CBLIF, OOSP1, DMRTA2, C10orf53, LILRB3, TMEM176A, TMPRSS6, TXNDC12, OR52E5, MYO1C, SAMD12, OTUB1, SLC2A7, ERN2, LRFN2, GHRH, AMPD1, NT5C1A, PTPN9, PODN, HDAC3, SIGLEC16, CHTF8, UNC93A,
SCMH1, KCNA7, FSCN2, ATP6V0D2, C1GALT1C1L, SYT8, OR56A3, PTGS1, LRRN4CL, OR56B2, C2CD4B, CIB3, ZNF660, PDF, WNT11, STING1, TM4SF20, PABPC1L2A, CD8B, SPDYE8, ZFAND1, ACTL10, TOR2A, PGA5, EPX,
NFE2L2, CPHXL, DYNC2I1, POLR3K, CPLX1, AGPS, PCID2, DMBX1, OR2A1, PAX3, SLX1B, ZIC4, PRPH, ITGB2, UBL5, LMX1A, MSX1, NPHS2, HUS1B, DUSP10, GJA9, NUB1, CHD8, ADH1A, TBC1D28,
EGFLAM, NPC1L1, HRH1, KIF23, CPN2, TEX26, LORICRIN, UBC, DSG1, ATOH1, OTOR, PMCH, SPINK6, TFDP1, TBATA, ARHGAP17, PSKH2, EIF3E, TRIOBP, LCN1, HEXIM2, TMPRSS11D, TMEM235, MS4A4E, ARL17B,
HSD11B1, HLA-A, UNC45B, CFAP97D2, ZNF860, PRDX3, DNAJC5G, FOXD1, POU2AF1, TUBA3D, ALOX5AP, ACER1, TFG, SPATA22, MRPS31, ABCG5, HES3, RNF151, NUDT18, ZNF136, DEFB135, ELF2, POLR1D, NAPSA, PLA1A,
INSL6, INHBB, RHOA, USP26, DBH, CCDC187, KCND2, C15orf40, NECTIN4, HEPACAM, TONSL, PDZRN4, CABP7, LGR4, YY1, MEST, KHDRBS1, GGT5, TMEM156, ZNF835, GALNT15, FLYWCH2, CCDC195, NLGN2, GFRA1,
MAJIN, SCN10A, TGM3, DYNLRB2, RHEBL1, CATIP, NDUFB8, SLC17A6, PCDHB9, CCDC190, NLGN1, LVRN, H3C13, KCNK3, OR52P1, IL18R1
